Organism: Homo sapiens
Source: Enrichr library L1000 Kinase and GPCR Perturbations
Set type: genes differentially expressed after knockdown, knockout, mutation or overexpression of the named gene
Resource: https://clue.io/

Up-regulated or higher (300):
PLEKHA4 GUCY1A2 SLC9A3 PPIP5K1 GUCY2F TP53BP1 NECAB2 GATA1 FFAR3 KCNC3 PIP4K2B RNF122 NSD3 CTNNBL1 ZNF10 GTF3A NCAPH2 CD1E PACRG COQ7 CACNA1G CHTOP CEBPD ZC3H7B PPP1R37
MTHFSD SHH GPR173 KLHL1 E2F2 RREB1 LOC100130741 POLR1B MTNR1B MADCAM1 KLHL29 SLC25A23 GNAT2 EAPP SERPIND1 LAGE3 TRIM46 NGB PRDM11 INO80D SLC52A1 NTN3 PRDM12 MUC13 ECE2
ASCL3 MGST3 FRMD8 CCND1 SLC25A12 PRKAB1 ZNF668 FGF16 LIPA APAF1 CAMK1D MYCBP HOXA7 H1-1 DAXX LDHA CRYGA RPL30 NPR3 MYL9 VWA7 HTR5A TAS2R3 CCNG2 TRMT61A
PGAP3 APOBEC1 KIFC3 NSUN5P1 GRIP1 TRPV5 GRIK5 HROB LRP1 SRP19 TGM5 GFRA1 LAMP2 HES1 CACNB4 LEMD3 RBFOX1 INSL5 AVP PRX MKRN7P LOC100505870 MYH15 DEFA6 PTMS
AVPR1A KIF2C GABRR2 BMP8A COQ6 RARB GPR4 MOS PLXNA1 ANKRD49 TBPL1 TIMP2 SLC35E2B DDX28 HSF4 IL1RAPL2 DCAF13 IFNB1 GIP CYP2D6 NFRKB POLA2 DGKG OAZ3 TBX10
PCDHB1 FAAP24 SCMH1 KDSR DUSP21 KRTAP1-1 GFRA3 DMBT1 MIR600HG CRB1 RHPN1-AS1 ARAP1 VSX1 PCDHA10 LOC730227 PHYHIP ACTG1 FGF21 GRIA1 VAX2 DNAH3 ZFP36 PLEKHA8P1 VAT1 PLK1
TTC1 SNCG PROP1 ADI1 TRBC2 GCGR HNRNPK MGAT3 LRRFIP1 MTSS2 ZNF32 EFNA4 TULP2 BCL3 POU3F4 IDUA PNO1 IGFBP5 SCN8A RXRG RPL37A DGCR6L POU2F2 CDKL2 CZIB
MT1G TNPO2 ACHE MYC NMI HFE HRH3 ST3GAL5 NEU2 XRCC2 TRAIP CCDC57 XRCC3 PAX7 HCG26 CDK3 SEC14L3 SLC25A46 LCMT2 AK2 GNAT1 NOS1 ADAMTS13 ZG16 TINF2
TMEM143 H3C8 ATG12 PRAMEF12 LCT NKAPD1 ZNF221 TCP10L3 THOC1 AVPR1B GPR32 P4HA2 HS2ST1 FBXW10B TNP1 CDX1 BTNL2 NPM1 SYNGR1 PMFBP1 CRYGD ROBO4 IKZF4 FUCA1 GLRA2
H2AC18 RNF31 ATP2B3 CNGB3 DRD2 LRP8 MAP2K5 EIF2S2 CA7 KLK12 GLRX3 MAP1A TBC1D29P COPS8 E2F3 IL18BP AKAP7 LMO7 OSBP GABRG2 USP22 BARX1 ARHGAP19 IRGC PRPSAP1
DISC1 DUX4L8 GATB ARL4D MASP1 UBXN8 TP53I11 GOT1 GATA2 SDHB MKNK1 TENM4 GPRC5B AGGF1 IGHG1 MIR622 TBC1D12 JRK TNPO3 CKS2 IRF2 WNT6 SLC35A1 CLCA1 KCNQ3
NUDCD3 OXLD1 ZFTRAF1 DNTT GALR3 PASK PDYN SFRP5 KATNIP LHX3 RRS1 CLDN11 BRMS1 SORBS2 PSMD5 RAP1GAP CCT8L2 NOD1 GPR6 PRP4K STAP2 FAM90A1 MTHFR IMPG2 AHCYL2

Down-regulated or lower (300):
SZT2 FZD1 POMT2 PIK3R4 DERL2 TDRD3 CDC27 TRIM10 KRTAP1-3 PRKAA2 TRA2B PSMD7 RPLP0 ARHGAP17 PTTG1 HLA-DPA1 LY6G5C ZDHHC18 PON3 H2AC15 ZNF821 STARD7 FKRP TOP3A DUSP3
OR2H1 PLCH1 GABRQ CENPT MOXD1 DMAC2L KLHL27 GON4L RBM5 SRSF10 ALKBH4 ZNF623 HCN4 TXNRD1 DICER1 RPS29 EIF5 AMOT SPRR3 LY6G6C TIMM9 STEEP1 GAB2 GOLGA2P5 CASR
HLA-DRA LOC51145 NAA38 ADAM5 UBE3C LGALS14 MNAT1 HSDL2 LOC389906 ASNS ZNF197 EPHX3 LBR ZNF671 SLC7A2 MED14 MAPK4 CDC42EP2 ERC1 OSM CHST3 MCOLN3 RCHY1 NCLN AAGAB
SLTM KXD1 TIPARP CISD1 ZNF695 RAD54B C1QB ANKRD26 ZNF23 ING2 NOC4L MAU2 PLA2R1 F5 TIMP1 YME1L1 IL36G COG2 KDM4D IAPP HNF4G RGS17 DHX58 ZNF385D SP1
IL1RAPL1 ADH7 ZNF304 CAPRIN2 RO60 KRT31 STX17 MCM3 MAP7D3 ZNF34 LOC100287483 TDRD7 KRT34 ZMYM5 SOX2 HSPA8 XPA PSEN1 ZC3H12A HNRNPH3 NUDT11 RECQL5 KLHL22 WRNIP1 CTAGE11P
PRKACA RRP1B CCNA2 CLSTN1 RB1 RANBP10 ZNF813 RPA1 IFRD1 BUB1 DENND4C GSTA1 CSPP1 RPIA CMKLR2 KIAA0040 PRAMEF11 ITGB1 ACSM1 PBX1 TMEM50A NCBP1 MIA2 RBM7 ZSCAN18
MMP26 FXN SH3TC2 RPL7A CYP2C19 KRT37 ZNF410 PDE12 ACE ARHGAP10 CDC42 ADIPOR1 NUP98 TWF2 WFDC1 TMCO1 SMAD4 VAV2 ANAPC5 DGKZ USP29 WASHC5 TRIM33 SETD4 C1orf35
RPS16 GTF3C2 GLE1 NRF1 ERAP1 PSORS1C1 ENY2 LRRC37BP1 SSX3 DEPDC1 LINC00574 DESI1 HEATR3 HIRIP3 DUSP14 EPYC COX8A STX7 TARDBP OR1E1 EXOG KRTAP2-4 ZNF362 PDE3A SAGE1
NPHP1 TGM2 PPM1A NOL8 HIPK3 ADAM2 BBS7 COX10 PRMT2 U2SURP KLRG1 CRH UBQLN3 ORC5 H2AP TAPBP ANKRD40 RPL32 GAPVD1 ELAC1 MTERF1 GAGE3 USP46 METTL5 LINC01587
RFX7 NISCH OTUB2 NUDT3 WDCP IGH CRYBB2P1 NDUFAF5 TTBK2 RASA1 DEDD UFC1 OR12D2 GLUD2 TMEM80 RETREG2 H2AZ1 TADA2A VIPR2 CARM1 ELOVL2 POLRMT B4GALT1 PLD3 CCDC88C
YY2 DDX43 DERL1 PHF20L1 SETD2 IFNAR2 MRPL20 ZNF112 PAX5 APBB1 SLCO3A1 DCAF17 VPS54 TRAV8-3 GNAI2 NUSAP1 NFX1 KRT32 ATP5MC3 CENPA OMP MC5R HRH1 NDUFA5 RTF2
GOSR2 SGCB CHD2 PAWR TTPA ELP5 C1orf105 RBMY2FP CLASP2 DMTF1 ZNF613 CHRM2 LARP4 CHD7 SNX6 TRAF3 MTMR6 STRADA OR2J2 ZNF407 ATG2B DDI2 TTLL3 PHKA1 HES2

Gene set: VN1R2 knockdown 96h PC3
